Class Odorant Enhancer Ld GSE133820 1
Mus musculus, Enrichr library RNAseq Automatic GEO Signatures Mouse

Study: GSE133820
Set type: genes differentially expressed between conditions of a GEO RNA-seq study

Up-regulated or higher (250):
4930444P10Rik, 7530428D23Rik, A630001G21Rik, Aaas, Abca15, Adprhl1, Adra1b, Adrb3, Akr1d1, Ankrd29, Aqp9, Asb13, Asb4, Aspm, Atrip, AW551984, B230217C12Rik, Bard1, Bglap2, Birc5, Brme1, Btg4, Casc3, Catsperg1, Cblc,
Ccdc181, Ccl12, Ccnd1, Ccr5, Cd200l1, Cd40, Cdc25b, Cdc6, Cdh4, Cdnf, Cenpe, Cep41, Cldn34c1, Clspn, Cntn2, Ctxnd1, Dbp, Dclre1a, Dlg2, Dnah7a, Dnah8, Doc2b, Dpysl3, Dtl, Emilin3,
Epb41l4a, Esr2, Etnk2, Eva1a, Fam111a, Fbxo47, Fndc5, Gba1, Gfpt2, Gm10647, GM10800, Gm128, Gm14667, Gm14740, Gm17132, Gm5141, Gm5464, Gng2, Gnpda1, Gpr141b, Greb1l, Grk3, Gsdmcl2, Hectd2, Hic2,
Htr3a, Ift80, Il18r1, Il4i1, Il7, Iqck, Iqgap3, Isg15, Itgb6, Katnal1, Kif5b, Klf11, Klhl31, Klhl38, Kntc1, Krt26, Krt4, Lancl3, Lrit2, Lrrc28, Ly6d, Lyrm9, Maff, Maoa, Mcc,
Mgam, Mpp7, Mtmr14, Muc1, Nanog, Ncapg, Ndc80, Nedd1, Neil3, Neurod1, Nlrp14, Nr1d1, Tec, Nubpl, Nuf2, Oacyl, Odad2, OLFR301, Oprk1, Or10ab5, Or10ak7, Or10k2, Or10u4, Or11g2, Or12d16-ps1,
Or12k7, Or13a1, Or13c25, Or13n4, Or1e1f, Or1e34, Or1j11, Or1j19, Or1l4b, Or1m1, Or1r1, Or2ag17, Or2d36, Or2g1, Or2m13, Or2w3b, Or2y10, Or2y1d, Or3a10, Or4f7, Or4g17, Or4k40, Or4k51, Or51b6, Or52d3,
Or52n2, Or52n2b, Or56b35, Or5au1, Or5b98, Or5d43, Or5d46, Or5j3, Or5m13, Or5p59, Or6c33, Or6e1, Or7c19, Or8a1b, Or8b12b, Or8b51, Or8b53, Or8b56, Or8g50, Or8j3, Or8k1, Or8k22, Or8k23, Or8k27, Or8k32,
Or8s16, P4ha3, Pagr1a, Pard3b, Parpbp, Pate2, Pcdhb11, Pcdhb2, Pcdhb3, Pcdhb6, Pcdhb7, Pcdhgb8, Pclaf, Pgpep1l, Potefam3a, Ppef1, Ppp1r36dn, Prkca, Lars1, Ptprn2, Rab27a, Rasgef1a, Rgs14, Ribc1, Riok3,
Rmc1, RP23-74O12.8, Rrp1b, Rxfp3, Sall2, Scg2, Scrn3, Serpina1a, Serpina9, Sgsm1, Skap2, Slc17a5, Slc39a12, Slc7a3, Spib, Spink5, Spred3, Sprr1a, Sptbn5, Ssh1, St18, St8sia4, Stard4, Stox1, Syt10,
Tgif1, Tmem177, Tmem236, Tmprss11b, Tox3, Trim12a, Trim34a, Trim43c, Trim5, Ttc6, Tubg2, Tulp1, Txlnb, Usp22, Wdhd1, Wdr49, Xrcc2, Zfp11, Zfp202, Zfp28, Zfp385b, Zfp781b, Zfp810, Zpbp, Zscan4d

Down-regulated or lower (249):
4930516K23Rik, Abat, Abca1, Abhd2, Ackr4, Adamts10, Adamtsl1, Aifm3, Akap8, Akap8l, Aldh7a1, B630019K06Rik, Banp, Bgn, Bkgd, Boc, C1s1, Capn1, Ccl25, Cd74, Cdc42ep2, Cenpo, Cfap46, Chkb, Chrm3,
Chst4, Cldn11, Clk4, Clmp, Col17a1, Col4a5, Cops9, Cpne8, Creb5, Ctrc, Ctsl, Cyp1a2, Dcun1d4, Ddx17, Dennd2b, Gpt, Dpf2, Dpf3, E030018B13Rik, Ebp, Egflam, Eif4a2, Emc6, Ep400, Epha1,
Eps8l1, Esam, Fads6, Fam13b, Fam174b, Fkbp2, Fmo6, Folr1, Gas6, Gdpd2, Ggt5, Gltp, Gm10052, Gm12033, Gm19426, GM20721, Gm21451, Gm28043, GM28046, Gm2830, Gm3375, GM42688, Gm4724, Gng11, Gpx8,
Gstm5, Gstt1, Gtf3c2, Hacd4, Hmgcs2, Hsd3b7, Hspb8, Hspg2, Hvcn1, Igf2, Igfbp2, Il11ra1, Il17rc, Islr, Itga1, Itm2a, Ivd, Jag1, Kank4, Kdelr1, Klhl25, Lama2, Lama3, Lmcd1, Lrp1,
Lrrc27, Lst1, Man2a2, Mapkbp1, Megf8, Mical2, Mrgprf, Mrpl24, Myo10, Ndrg2, Nfkbia, Ngef, Nlgn2, Nrbp1, Nxn, Oat, Olfml1, OLFR64, Or51a10, Or51a25, Or51a39, Or51a5, Or51a6, Or51a8, Or51aa2,
Or51ac3, Or51af1, Or51ag1, Or51ah3, Or51ai2, Or51b6b, Or51d1, Or51e1, Or51e2, Or51f1, Or51f1e, Or51f2, Or51f5, Or51g1, Or51g2, Or51h5, Or51i1, Or51k1, Or51l1, Or51l14, Or51q1, Or51r1, Or51s1, Or51v14, Or52a33,
Or52a5, Or52a5b, Or52ab4, Or52ab7, Or52ad1, Or52ae7, Or52ae9, Or52b1, Or52b3, Or52d13, Or52e15, Or52e19, Or52e8, Or52h1, Or52h2, Or52i2, Or52j3, Or52m1, Or52m2, Or52n2c, Or52r1, Or52r1b, Or52r1c, Or52s19, Or52s1b,
Or52u1, Or52z1, Or52z12, Or52z13, Or52z14, Or55b3, Or55b4, Or56a3, Or56a5, Or56b1, Papss2, Pcdhb9, Pcdhga10, Pcdhga3, Pcnx1, Pdgfrb, Pfdn1, Pnpla6, Pomt2, Pon1, Ppfibp2, Prelp, Procr, Prss33, Ptcd3,
Ptgis, Ptpn14, Pttg1, Purg, Rangrf, Rexo4, Rhof, Ripk4, Rnf225, Rorc, RP23-414I24.11, Rpl9, Rps15a, Rps3, Scara5, Sema5a, Septin4, Serping1, Sh3gl3, Sh3pxd2a, Slc12a2, Slc25a35, Slc27a2, Slc35c1, Slc39a1,
Slco3a1, Spry4, Srgap3, Sufu, Sult1c1, Surf2, Svep1, Svil, Tafa4, Tex29, Tmem120a, Tmem204, Tmem205, Tmem86a, Trim21, Trim34b, Trim68, Usp21, Vwa3a, Wdfy1, Wif1, Yrdc, Zfas1, Zswim1
